Set: LJP006 MCF7 24H-MK-2206-1.11
Species: Homo sapiens
Database: Enrichr library LINCS L1000 Chem Pert
Set type: genes differentially expressed after treatment with a drug or compound
Resource: https://clue.io/

Up-regulated or higher (27):
MX2 MAL BTG1 SPOCK1 PAPSS2 PAN2 ERBB3 CCNG2 EDN3 TCIM NOP53 HSD17B11 BCL2A1 COL4A3 SOCS2 EGR1 IRS2 DST SLC1A1 TACSTD2 MXI1 SOX4 EIF4B MYO6 TNFSF10
TPCN1 AREG

Down-regulated or lower (18):
- CCND2 (cyclin D2)
- HSPA1A (heat shock protein family A (Hsp70) member 1A)
- RGS5 (regulator of G protein signaling 5)
- LTF (lactotransferrin)
- SOX9 (SRY-box transcription factor 9)
- DPYSL3 (dihydropyrimidinase like 3)
- WARS1 (tryptophanyl-tRNA synthetase 1)
- CD36 (CD36 molecule (CD36 blood group))
- CCT2 (chaperonin containing TCP1 subunit 2)
- IFRD2 (interferon related developmental regulator 2)
- C3 (complement C3)
- PGC (progastricsin)
- DLK1 (delta like non-canonical Notch ligand 1)
- MYLK (myosin light chain kinase)
- CDC25A (cell division cycle 25A)
- SPP1 (secreted phosphoprotein 1)
- SERPINA1 (serpin family A member 1)
- ENO1 (enolase 1)
